Organism: Homo sapiens
Source: Enrichr library LINCS L1000 Chem Pert
Set type: genes differentially expressed after treatment with a drug or compound
Resource: https://clue.io/

Up-regulated or higher (67):
- ADAP2 (ArfGAP with dual PH domains 2)
- ADH5 (alcohol dehydrogenase 5 (class III), chi polypeptide)
- AKR1B1 (aldo-keto reductase family 1 member B)
- AOX1 (aldehyde oxidase 1)
- APOE (apolipoprotein E)
- APOF (apolipoprotein F)
- ARID4B (AT-rich interaction domain 4B)
- ARPC2 (actin related protein 2/3 complex subunit 2)
- ASCL3 (achaete-scute family bHLH transcription factor 3)
- ATF2 (activating transcription factor 2)
- ATN1 (atrophin 1)
- ATP2B1 (ATPase plasma membrane Ca2+ transporting 1)
- ATP2C1 (ATPase secretory pathway Ca2+ transporting 1)
- ATXN2L (ataxin 2 like)
- CA3 (carbonic anhydrase 3)
- CARD8 (caspase recruitment domain family member 8)
- CCDC177 (coiled-coil domain containing 177)
- CDC40 (cell division cycle 40)
- CEBPD (CCAAT enhancer binding protein delta)
- CFH (complement factor H)
- CLN8 (CLN8 transmembrane ER and ERGIC protein)
- CNPPD1 (cyclin Pas1/PHO80 domain containing 1)
- COQ8A (coenzyme Q8A)
- CRYZ (crystallin zeta)
- DDB2 (damage specific DNA binding protein 2)
- DDR2 (discoidin domain receptor tyrosine kinase 2)
- DGCR6L (DiGeorge syndrome critical region gene 6 like)
- DPT (dermatopontin)
- DUSP22 (dual specificity phosphatase 22)
- DYRK2 (dual specificity tyrosine phosphorylation regulated kinase 2)
- ENTPD4 (ectonucleoside triphosphate diphosphohydrolase 4)
- EPHB2 (EPH receptor B2)
- ETV2 (ETS variant transcription factor 2)
- FBXO24 (F-box protein 24)
- FDFT1 (farnesyl-diphosphate farnesyltransferase 1)
- FOXC2 (forkhead box C2)
- FUBP1 (far upstream element binding protein 1)
- GAB2 (GRB2 associated binding protein 2)
- GABRB3 (gamma-aminobutyric acid type A receptor subunit beta3)
- GADD45B (growth arrest and DNA damage inducible beta)
- GNB1L (G protein subunit beta 1 like)
- GNL3L (G protein nucleolar 3 like)
- H2BC8 (H2B clustered histone 8)
- HAX1 (HCLS1 associated protein X-1)
- HEBP1 (heme binding protein 1)
- HLTF (helicase like transcription factor)
- HNRNPAB (heterogeneous nuclear ribonucleoprotein A/B)
- IL21R (interleukin 21 receptor)
- KBTBD2 (kelch repeat and BTB domain containing 2)
- KCND3 (potassium voltage-gated channel subfamily D member 3)
- KCNK5 (potassium two pore domain channel subfamily K member 5)
- LHCGR (luteinizing hormone/choriogonadotropin receptor)
- LOC100170939
- LOC100508797
- METTL4 (methyltransferase 4, N6-adenosine)
- MYO1F (myosin IF)
- NOC2L (NOC2 like nucleolar associated transcriptional repressor)
- NOP14-AS1 (NOP14 antisense RNA 1)
- NR1H2 (nuclear receptor subfamily 1 group H member 2)
- RAC2 (Rac family small GTPase 2)
- RPA1 (replication protein A1)
- RPAP1 (RNA polymerase II associated protein 1)
- SH3BP5 (SH3 domain binding protein 5)
- TCP11L1 (t-complex 11 like 1)
- TMEM59L (transmembrane protein 59 like)
- TP53 (tumor protein p53)
- ZXDB (zinc finger X-linked duplicated B)

Down-regulated or lower (57):
AAK1, ACADL, ACOT13, ANKRD36BP2, ASB1, ASS1, ATP5MJ, BABAM2, BAD, BMP10, BTN3A1, CD7, CD84, CD86, CDK10, CELA2B, CENPA, CIC, CLDN15, CNIH1, CNTLN, COA1, CUL9, CYP2D6, CYP51A1,
DAXX, DOCK6, ECEL1, EDEM1, EGFR, ELMO1, EML3, EPOR, FBXW7, FERMT2, FKBP4, GABPA, GAP43, GFI1B, GRK3, H2AC8, H2AZ2, HGFAC, HOXB8, HROB, KAT8, LPGAT1, MELK, PRKCD, RFC2,
RPN1, S100A13, STAT5B, TFDP1, TIMM17B, URI1, ZNF638

Set: CPD003 MCF7 24H-gemcitabine-10.0
